Organism: Homo sapiens
Source: Harmonizome dataset LINCS L1000 CMAP CRISPR Knockout Consensus Signatures
Set type: gene perturbation
Association: gene-gene associations by differential expression of gene A following perturbation of gene B
Measurement: gene expression by L1000 assay

Increased expression (250):
MAP7, CA2, MMP12, NUSAP1, PLA2G2A, DCK, SELENOP, GLUL, IMPA2, FGFR3, GJA1, CCNB1, CLCA1, SPINK4, RCN2, F2RL1, ARPP19, CXCL9, ENPP2, CKS2, CDC42, AKR1C3, TMEM14A, TSPAN6, ID1,
GPR37, RPA3, CLDND1, ADAM28, SGPP1, CPE, MAD2L1, CCNA2, PTTG1, CLEC7A, CDKN3, RHOB, TFF1, SDC2, FCGBP, COMMD10, CAPZA2, CLEC2B, SRP9, PLPP3, NUP37, GALNT12, COPS4, CXCL10, NDUFB6,
RAD23B, TMEM50B, ADM, MOCS2, CENPX, RSL24D1, CD69, PCLAF, CXCL11, SIRT3, ID3, DUT, ADAMDEC1, SELENOF, GATM, TMEM126B, CHI3L1, IDO1, ITGB3BP, KRT20, HMGB2, SLC27A2, RANBP1, GBP1, ATG5,
OIP5, GET1, ACTB, TSPAN5, YWHAH, GTF2A2, GZMB, SKAP2, TMEM176B, PGAM1, EVI2A, NMU, SPINT2, MRPL42, MAT2B, AOC1, CPA3, TMEM230, PSMB3, EXOC5, RACGAP1, TYMS, SRP72, FGL2, GLO1,
COXFA4L2, SLC16A1, NMD3, CD99, ITGAE, CLEC4A, AURKB, CALD1, APOBEC3G, TRAM1, PBK, GCH1, MAPK1, SELENOT, TPM4, SORD, PHACTR2, GASK1B, SUMO3, PON3, CA9, ITGA6, TMEM176A, NHERF1, COMMD8,
OLFM4, CDK1, LYZ, TPD52L1, RCAN2, ESRP1, ARPC5, HSD11B2, CD2, PCSK1, RHOA, LMNB1, PRDX2, RPS5, GINS2, ECI2, HPRT1, ATF1, GFAP, REEP5, NDUFS4, IGSF6, DLGAP5, GNG10, PRDX4,
LGALS2, MRPL39, PLS3, CSRP3, CRLF3, CNTNAP2, PGD, HPGD, AP1S1, LGALS4, SCAMP1, SDHAF3, SRSF1, AKR7A2, SCD, PDCD10, DAZAP2, TMEM14B, POLE2, TMEM158, HACD3, STMN1, ARMC1, FCER1A, NDUFB5,
SNX7, MAN1A1, RBM3, HILPDA, PSMA3, ATP5PF, COMP, MUC2, HLA-DMB, MNDA, ADH5, PDAP1, VBP1, CAPZB, P2RY14, LMAN1, CRYZL1, SPTSSA, CAPRIN1, CCR5, S100A10, TNNT1, GPX2, H2AX, ZNF652,
NQO2, NUDT21, CPVL, ABCD3, AKR1B10, MAP2K6, CNN3, GGH, RPRD1A, GSTO1, MRPL40, HOPX, PSMD10, ACP6, PSMA2, FPR1, EGLN3, SLC2A5, ELL2, RNF14, CEACAM6, GSTM3, CTSZ, GZMA, FOXF1,
HEBP2, SDHD, PAICS, CLCA4, ALDH1A1, PSMA1, ANKS1B, GTF2H5, DCXR, DUOX2, BTF3P11, C1QA, MPC2, NDUFV2, NEK2, IFNGR1, HMGCS2, REG1A, MAP3K5, SLC37A4, TSPAN13, GALNT3, TMEM106B, TMEM38B, CASP1

Decreased expression (250):
IFI27, HSPA1A, MX1, CYP4B1, SRPX, OXTR, APOD, KRT14, MSLN, LGALS3BP, MGLL, AQP3, NVL, CHRDL1, IFI6, MT1X, SLC43A3, LCP1, DEGS1, SLPI, C3, SERPINB2, CFB, SCUBE2, HSPH1,
MEIS1, IRS2, DNAJB1, LYPD1, CXCL1, BTG2, TACSTD2, BST2, CCL20, TNFRSF10B, GSDME, CDH6, MX2, KRT23, LAMP1, TNS1, TSPYL5, SFRP1, TFPI2, TNFAIP3, RPS4Y1, SCGB1A1, MVP, ITGA3, LAMC2,
TGFBR3, ARHGAP29, IER5, CYP1B1, FABP4, MUC16, TGFA, IFIT1, ISG15, SYNM, PAPSS2, KANK1, KLK11, TNFSF10, MMP1, SCGB2A2, RRAD, PUF60, MAOB, MMP7, INAVA, ALDH1A3, CES1, MPDZ, MICAL1,
HMOX1, FLRT3, NIBAN1, QPRT, PPP1R15A, UCP2, MYH11, RCAN1, LAMP3, GPX7, KRT15, ELF5, MYH10, ADAMTS1, ARHGEF7, BCHE, PALMD, IGF2BP2, HERC6, RABEP2, CRYAB, ADCY9, NAV2, PKD1P1, CARMIL1,
SVIL, TACC2, C14orf132, DNAJB2, WT1, SMAD3, NPIPA1, RRBP1, AFF1, GPNMB, TICAM1, MAP4K4, GRN, NEU1, RET, HEATR1, EIF5B, TMX4, NFIB, S100A11, TAPBP, AMDHD2, PMEPA1, CEBPA, ACSL1,
MT1HL1, IFIT3, MIA, RUNX3, AHNAK2, SLC34A2, CCND3, DEFB1, PROM1, NXN, KRT7, RRP12, IL6R, TIPARP, RAI2, EGR1, ZMAT3, KLHL21, ETV5, SOAT1, HOMER1, ASRGL1, SYBU, ITIH5, PLAAT3,
BMS1, STK10, IFI44L, SPOCK1, GREB1, HERC5, KLC1, IGF2R, FMO2, KDM5D, MOK, SORBS1, ESR1, IGF1R, NR2F2, AKAP12, COL4A1, NPAS2, ATP1A1, PABPC4, PLA1A, NID1, TP53BP1, TRPM4, ARID4A,
CCN2, FOSB, RFTN1, ANKRD11, PTN, JMJD6, SEMA5A, GREM1, ADRB2, PHACTR1, MT1H, RRAGD, ST6GAL1, VGLL4, WFS1, ADGRL2, TIMP4, SOBP, SP110, TUBB6, HOMER3, MFSD12, GAS1, AOC3, MEIS2,
WDTC1, ELF1, PNMA8A, TRIM8, CTPS1, RBPMS, LONP1, SFXN3, NPR1, ZCCHC2, SCGB2A1, PRRC2C, SLC19A2, GPR137B, CMAHP, IL6, HMGCS1, INHBA, ELAC2, SASH1, PUM3, GBA1LP, MCOLN1, GFOD1, CELF2,
COL1A1, DPT, CPM, INPP4B, CTSA, FOXJ3, MT1G, CDKN1A, FHOD3, EHD3, OSBPL9, STAT6, MAGED1, DDB2, YY1AP1, TMEM255A, VLDLR, COL16A1, MCAM, ATIC, SLC24A3, ENAH, SIRPA, RNF167, IPO13

Gene list: SPIB
Spi-B transcription factor (Spi-1/PU.1 related). The protein encoded by this gene is a transcriptional activator that binds to the PU-box (5'-GAGGAA-3') and acts as a lymphoid-specific enhancer. Four transcript variants encoding different isoforms have been found for this gene. [provided by RefSeq, Sep 2011] (NCBI Entrez Gene Database, 6689)
Link: https://ncbi.nlm.nih.gov/gene/6689
